# GSE174362 2 V 0 ORIDONIN MOUSE

Organism: Mus musculus
Source: Enrichr library RummaGEO DrugPerturbations 2025
Set type: genes differentially expressed after treatment with a drug or compound
Resource: https://rummageo.com/

Down-regulated or lower (21):
Clba1, Crip2, Ddx39a, Fabp4, Galm, HLA-DQA1, Inca1, Itga9, Lpar5, Mlf1, Nucb2, Psmb8, Psme1, Ptgds, Rnase10, Smyd2, Thap7, Trpt1, Tspan8, Ugt8a, Yy2

Study: GSE174362
